Organism: Homo sapiens
Source: Enrichr library RummaGEO DrugPerturbations 2025
Set type: genes differentially expressed after treatment with a drug or compound
Resource: https://rummageo.com/

Up-regulated or higher (731):
A4GALT AAAS ABCF1 ACADS ACIN1 ACKR3 ACOD1 ACSS3 ACTR2 ADAM33 ADD3 ADGRG6 ADGRV1 AIF1 AKAP7 ALG10B ALG1L2 AMMECR1 ANLN ANO2 ANP32A ANTXR1 ANXA9 APCDD1 APOBEC3B
ARF3 ARG2 ARHGAP29 ARHGAP32 ARHGAP9 ARHGDIA ARID2 ARPC1B ASAP2 ASF1A ASH2L ASPH ASXL2 ASZ1 ATAD2B ATF7IP ATM ATOSA ATP2B1 BAG4 BAZ2A BBX BCAM BCLAF1 BEND4
BLOC1S6 BLVRA BLZF1 BMX BRCA2 BRD8 BRMS1L BUB1B C17orf114 C1D C1orf53 C2orf68 C3orf38 C8orf48 CACNA1H CACNB3 CALM2 CAMK2N1 CAPRIN2 CAPZA2 CASP6 CASP8 CASP8AP2 CAVIN1 CBLN2
CCDC138 CCDC14 CCDC25 CCDC59 CCDC74B CCDC77 CCNB1 CCNF CCS CCT2 CCT7 CDC20 CDC25A CDC40 CDC42 CDC42SE1 CDC45 CDC5L CDCA2 CDCA3 CDCA5 CDCA7L CDH26 CDK10 CDK2
CEBPZOS CENATAC CENPA CENPM CENPW CEP128 CEP131 CEP162 CEP350 CFAP300 CHAC2 CHD1L CHD4 CHEK1 CHFR CHKB CHMP2A CHMP7 CHTF18 CLU CNOT2 CNOT3 CNOT7 CNTN5 CNTNAP3B
COL5A1 COPZ1 COQ3 COX7A2L CPNE3 CPSF3 CPT1A CREB1 CRIM1 CRIPT CSMD1 CTNND1 CTSO CWC15 CYSRT1 CYTH2 DBNL DCAF15 DCLRE1C DCPH1 DCTN1 DCTN6 DDC DDX18 DDX19B
DDX23 DDX3Y DDX6 DEF8 DEPDC1 DERA DGKH DHRS2 DHX30 DHX38 DIP2B DNA2 DNAAF3 DNAJB4 DNAJC27 DOK1 DOK6 DOK7 DOP1A DPF2 DPP3 DPYSL2 DPYSL5 DTNB DYNLT1
E2F2 E2F6 E2F8 ECM2 EED EFR3B EGFL7 EHMT2 EIF1AY EIF3C ELOVL6 ELP3 EML4 EMSY ENPEP ENTPD4 EPB41L1 EPHA2 EPHA3 EPHA7 ERI1 ESCO2 ESPN ETAA1 ETV1
EWSR1 EXO1 EXPH5 EYA3 FAM111A FAM217B FAM76B FAM86B1 FANCA FANCB FANCL FBXO30 FBXO5 FCGR2B FCRLB FDX2 FEN1 FEZ2 FIGNL1 FKBP9 FOLH1 FOXM1 FSD1L FYRD1 G2E3
GABBR1 GALNT15 GEMIN6 GGH GINS2 GINS4 GLDC GLIS2 GLMP GLRA1 GNG13 GOLGA7 GON4L GPATCH4 GPATCH8 GPR137 GPR161 GPR63 GPX8 GRB10 GRHL1 GRIK1 GSTA1 GTF2E2 GTF2H2C
GUCY1B1 GULP1 H1-5 H2AC11 H2AC12 H2AC14 H2AC4 H2AJ H2AX H2BC14 H2BC3 H2BC4 H3-3B H3C13 H3C7 H4C15 HACD1 HDAC2 HDDC2 HDIP1 HEATR1 HELLS HENMT1 HES2 HIF1A
HIVEP2 HMGB1 HMGN5 HNRNPC HNRNPD HOXB13 HOXC12 HOXC13 HSDL1 HTATIP2 ID1 ID2 ID3 IFI27L2 IFT81 IGF2BP3 IGF2R IGSF9 INTS12 INTS7 IPO8 ITGB1BP1 ITGB4 JAG1 KARS1
KAT5 KAT6B KATNA1 KCNH8 KCNJ3 KCNK1 KCNQ5 KCNU1 KDM5D KHK KIAA1586 KIF14 KIF18A KIRREL1 KLHDC3 KNDC1 KNL1 KPNA2 LDHB LEPROTL1 LFNG LGALS8 LGSN LIMA1 LIMS1
LPAR3 LRIG1 LRP12 LRRC40 LRRC51 LTB LUZP1 LUZP2 LYRM2 MACF1 MACROD1 MACROH2A2 MAGEA10 MAGOHB MAK16 MANEA MAP1B MAP3K20 MAP4K3 MAP4K4 MAP7D3 MARS1 MAST4 MASTL MBD6
MBTPS1 MCM6 MCM7 MCPH1 MED16 MED21 MEGF6 MEMO1 MERTK METAP1 METTL25 MFSD6 MGST1 MICU1 MIPOL1 MISFA MKNK1 MLKL MMP16 MPZ MRE11 MRPL18 MRPL33 MRPS7 MSH2
MTA3 MTERF4 MTUS1 MXRA7 MYB MYH10 MYL6 MYOM2 MYRIP NAA40 NAGK NAV1 NCAM2 NCAPD2 NCAPD3 NCAPH NCOA2 NCOA3 NCOA7 NDUFAB1 NDUFAF4 NEFL NFAT5 NHLRC1 NME7
NOL11 NR2F2 NRBP1 NRGN NSD3 NUMB NUP93 OBI1 OGFRL1 OGT ORC3 ORC6 OSBPL3 OTUB1 OTUD7B PACRG PAGR1 PARP1 PARPBP PAWR PBK PBX1 PCDH20 PCDHA3 PCLAF
PCM1 PDE10A PDHB PEX13 PHACTR2 PHIP PHOSPHO2 PIH1D1 PIKFYVE PINX1 PIP4K2C PITPNM1 PITX1 PLAAT3 PLCB4 PLEKHA2 PLEKHA5 PLK4 PLPP5 PLXDC2 PMEL PMF1-BGLAP PNPT1 POLA2 POLD3
POLE2 POLG2 POLR1D POLR2A POLR3C POTEE POTEI PPP1CA PPP1CB PPP1R10 PPP2CB PPP2R1B PPY PRAC2 PRAMEF12 PRDX5 PRIM1 PRKAA1 PRMT7 PRPF19 PRPF3 PRPF38A PRPF40B PRSS16 PSD4
PSMC2 PTRHD1 PURA PUS10 RAB13 RAB1B RAB6A RAB6D RAD51AP1 RAD54L RAD9A RALYL RASSF8 RBM19 RBM22 RBM23 RBM4B RBM6 RBMX RBP7 RBPMS RDH10 RDH11 RDX REEP4
RELCH RFC2 RFC5 RFWD3 RFX3 RGS12 RHNO1 RHOF RILPL2 RIMS1 RMDN1 RMI1 RNASEH2C RNF26 RNF34 RPP30 RPRD2 RPS4Y1 RPS6KA6 RPSA2 RRM2 SAGE1 SANBR SART3 SCCPDH
SELENBP1 SELENOW SELL SEMA6A SF3A2 SF3B1 SF3B2 SH3BGRL SIGIRR SIPA1L1 SIRAL1 SLC11A2 SLC22A10 SLC25A2 SLC27A6 SLC30A10 SLC30A3 SLC30A4 SLC38A9 SLC40A1 SLC44A1 SLC44A2 SLC48A1 SLC4A1AP SLITRK3
SMARCD1 SMC6 SMCO3 SMIM8 SMYD5 SNRK SNRNP35 SNRNP70 SNRPN SNX1 SOD2 SORBS3 SOS2 SPAG1 SPAST SPATA20 SPATA33 SPATS2 SPECC1 SPRED2 SPTLC3 SQOR SRFBP1 SRGAP2B SRSF3
SSRP1 ST3GAL1 STARD4 STAT2 STIL STIP1 STK26 STK38L STRADA STX7 SUGP1 SUV39H1 SUV39H2 SV2C SVIP SYTL2 TAC4 TACC1 TAF1C TAF9B TAPT1 TAS2R30 TAX1BP3 TBCC TBP
TBX3 TBX5 TCF7L2 TCIRG1 TCP1 TES TESC TET2 TFPI THRB THSD8 TIA1 TIMELESS TIPIN TK1 TLCD5 TLL1 TM7SF2 TMEFF2 TMEM106C TMEM181 TMEM223 TMEM38B TMPO TNFAIP8L2-SCNM1
TNRC6C TOP2A TOR1AIP2 TP53I3 TPBG TRA2A TRA2B TRAPPC1 TROAP TTC31 TTC9C TTI2 TUBA1A TUBA1B TUBA1C TUBB4A TULP4 TWSG1 TYK2 UBE2J1 UBE2L3 UBE2T UBQLN2 UBTF UFD1
UFL1 UGT2B10 UGT2B11 UGT2B15 UGT2B28 UHRF1 USP15 USP5 USP9Y UTF1 UTY VAV1 VBP1 VCY1B VDAC3 VIM VPS45 VRK1 VSIG10 VTA1 VWA2 WDR33 WDR35 WDR72 WDR76
WEE1 WRAP53 WTAP WWP2 XPO7 XRCC2 XRCC5 YTHDC1 YWHAQ ZBBX ZBED5 ZC3H14 ZDHHC2 ZFP36L2 ZFY ZIC1 ZNF100 ZNF107 ZNF124 ZNF14 ZNF142 ZNF202 ZNF254 ZNF273 ZNF367
ZNF410 ZNF43 ZNF430 ZNF506 ZNF512 ZNF513 ZNF516 ZNF551 ZNF567 ZNF596 ZNF618 ZNF664 ZNF675 ZNF695 ZNF711 ZNF714 ZNF721 ZNF724 ZNF726 ZNF737 ZNF738 ZNF765 ZNF829 ZNF85 ZNF879
ZNF888 ZNF92 ZNF93 ZNRD2 ZW10 ZWINT

Down-regulated or lower (1288):
MFSD2B, CD24, ALG12, CMPK1, STK32C, NALF2, APLP2, LOC102724023, RIC1, SLC7A1, CAMK2N2, UNC5B, PUSL1, ASPHD1, CTSD, HS2ST1, GBP2, NTSR2, SEC61G, TOB1, SLC39A8, VPS36, SACK1F, TKT, KLHL17,
CD99, GPD1L, METAP2, THRSP, TM2D3, DGKZ, BAK1, BAG3, PHF7, SLC43A2, GNAI1, PHGDH, MPG, RADX, ATP6AP1, ACSL3, SRSF8, WDR24, TMED5, GDPD1, TM2D1, RNF113A, TSEN34, TRIB3, STN1,
DIRAS2, TLN2, PIK3R1, PTGER4, DIPK1A, ARFGEF2, EDEM3, CNTNAP2, BOK, KDSR, FBXW11, GPRIN2, SDC2, RAB20, CCDC169-SOHLH2, CEPT1, WDR11, NR4A1, HOXA10, WDR44, PLOD3, CDC42EP3, HLA-B, MMP12, SLC16A14,
EYA2, CERS6, GBE1, CLDN15, SEPHS2, KIFC2, ACVR1B, UBE2O, C1orf21, PYGB, SEC24D, POTEF, RAB26, CRYAB, RELL2, RPL8, RNF103, CERS4, UQCRQ, DGKQ, ENO1, NETO1, ST8SIA4, GALNT18, B2M,
GALE, OSMR, GSTM3, XBP1, SEMA6D, NUDT19, HTR3A, TOP1MT, HACL2, RASGRP1, DPCD, TMEM268, CREB3L1, UGDH, FBXW9, RNASET2, TCEAL6, AGPS, SMIM14, MYBBP1A, TBC1D5, NDUFB5, SLC35B3, NHSL1, TMX4,
COLGALT1, TXLNA, PGRMC1, FAM8A1, EPOP, RBM47, FAM3C, GORASP2, ITM2B, PRMT6, FASN, RAB3D, FGF13, PTGFRN, NRBP2, MYC, LAMP1, DPH5, CCNH, CALR, GCLM, DIO3, REPS1, RABAC1, GSTK1,
NFKBIZ, S1PR3, ADISSP, CSRNP3, GID8, ANKRD9, STT3B, HERC3, CD99L2, HSD11B2, CRTAP, MTFP1, SAV1, ENTPD6, BTBD1, GRHL2, ATP8B2, DARS1, MLXIP, SOX9, TMED3, CSK, PHPT1, SLC27A2, LOXHD1,
BCL11B, ALCAM, GASK1B, MTDH, SP100, PDK3, FOXL2, BBC3, RHOBTB3, TRAPPC6A, ITM2C, CREG1, NFKB2, PYGL, SNORC, SCD, SLC35F2, LRIG1, DORIP1, TRNP1, EFR3A, LEMD2, MED14, SLC67A1, SERINC5,
YDJC, TANC2, KCNMA1, GPR146, SLC2A12, HR, ACOX1, BLVRB, PAG1, BAX, SP6, ARB2A, GPD2, EDEM2, RBFA, LETMD1, PDPK1, ALG2, TRIB1, NPC1, DPP7, NCBP2AS2, IGFBP2, CDK18, ISG20,
PLK2, HLTF, STAU1, PTGR1, FTCDNL1, SFTPA2, TTLL12, DNASE1L3, YBX1, TTC39A, TLCD3A, SLC71A1, GPAT3, LGALS3BP, MAP2K2, CCNG1, OTULINL, STOX2, FHIT, LMBR1, FAM219A, GOLIM4, SYNGR2, JHY, BCKDHA,
SRMS, UAP1L1, LPL, UNC119, PDXP, DYNLT2B, VMP1, RPN2, CHPT1, SMYD2, MXI1, SDF4, MKRN1, RSBN1, ERO1A, BNIP3, GNPDA1, OR8D4, VOPP1, GALNT14, RCC1, DPYSL4, PRSS58, TRIM2, NHERF1,
SCARB2, PIGP, TBC1D8, GRAMD1A, JTB, PDLIM1, PTGES2, RHOU, SEC11A, LYRM4, EIF3D, GDE1, ZNF25, ZP3, ASAP1, C17orf58, YEATS2, DEPTOR, C1orf210, PTP4A2, SYT12, STEAP3, AGR3, IMMP2L, GDF15,
ZDHHC9, TXNL4A, LMO4, MDK, ATP11C, TM4SF1, PPP1R1B, KLF3, SLCO4A1, INAVA, CYP4F11, MAPK8IP2, BEX4, RCN3, FOXK2, HS3ST1, SRD5A1, SQSTM1, KLKB1, SQLE, LGALS1, AVL9, UGT1A1, PHC3, CAMK2D,
PHLDA1, FYTTD1, CDYL2, TBPL1, NECAB3, STBD1, NOMO2, RCN1, PXDN, VAV3, IFFO2, ECI2, MIMS1, TOB2, DYM, ENO2, C2CD2, AREG, SLC36A1, TMEM42, EML2, RNF144B, PRKCH, RNF208, STK39,
PEX11A, TPD52, SAMD8, CD47, FZD5, PYGO1, MSMO1, ATIC, PPP2R2C, ARPC2, STX6, GUCY1A2, EEIG1, ACSL5, GAA, CBY1, DRAM1, ATP6V0E2, KRT32, SLC43A1, GYG1, ZBED8, DCAF10, NANS, ELOVL5,
EGLN1, ZBTB10, MRGPRE, GGT1, LAMC1, AHCYL1, TMPRSS2, TMEM259, KDM3A, SLC25A26, PDLIM3, MIB2, PLA2G12A, DIPK2A, TMED9, NDFIP2, DNAJB12, ELP4, HLA-C, MCRIP2, TSPAN13, SAP30, SEH1L, PHLDA3, TOX4,
PTPRM, EEF1A2, ZNF37A, TSKU, PAX7, AMIGO1, RPS10-NUDT3, FDFT1, GNAT3, RBM24, KRT33A, UBE2Z, TXNIP, RETREG1, CREG2, NECTIN4, LYPLAL1, PI4K2A, DTWD1, PRSS23, MPP7, ELAVL2, VPS37B, ACTR3B, BIK,
COXFA4L2, AFF4, WDR45B, TRPM8, ACY1, ST8SIA2, DUSP4, TBX2, RPS2, SMPDL3A, IARS2, ITPRID2, BICD2, RAP1GAP, CYP4V2, RHOV, DHRS7, GLO1, CEBPD, NME2, ZNF524, ACAP2, PFKFB4, BHLHA15, TDP2,
SCARB1, RNF227, THSD4, DHRS11, OR51E1, RNF7, IGF1R, CFAP96, VEGFA, EIF3F, GPR160, G3BP2, TNIP1, KCNN2, CLCN2, SYTL1, NOTCH1, ALG3, STXBP2, QRFP, DCBLD2, DUSP15, SGK3, MAZ, MALT1,
GLS2, EPHX1, SDC4, ARFGAP3, MCCC1, ACSL1, LNPK, TIFA, KDM4B, GNG4, PALMD, NPDC1, S100A9, MTSS2, ADCYAP1, KCTD13, NLGN1, DENND1C, TMEM87B, MAOA, OVOL1, BAIAP2, APLP1, TMEM68, ARRDC4,
ATP12A, EML3, C8orf82, GPC6, DNAJC4, SEC11C, RETREG2, CA1, SNAPC2, TMEM129, LRRC8B, DDX50, SLC6A8, DPYSL3, PMPCA, ANKRD13A, DCAF5, NOVA1, WDR13, TSPAN7, AP1S1, SFXN3, PPP1R3F, P4HB, MYO5B,
CD63, TMEM41A, CHMP4B, TMEM184C, JPH1, PACSIN2, MAPK6, PTDSS2, AGXT, SLC41A3, CTSL, PPCS, IDH1, YPEL2, RIDA, BHLHE40, ANKZF1, SPRING1, ENAH, PRDX4, CLEC11A, IQANK1, HLA-F, SPPL2A, UNC13C,
TRAM1, PGLYRP2, EGLN2, SLC16A1, TSPAN1, SESN3, SPINT2, LYPLA1, NOX5, LIMCH1, SULT1A1, PDZRN3, AP3S1, TBKBP1, MESD, PHLDA2, ZFAND5, EFCC1, ABTB3, ZNF511, PPP1R35, SPDEF, IDH3A, C1orf115, HID1,
ZNF706, PPP3CA, ANO6, HES6, VEGFB, PCDH1, KLK4, EIF3B, MAGEF1, MUC20, ARHGAP6, CKMT1B, CPTP, OSBPL10, IFTAP, CCNG2, SSH2, ITGB5, BTF3L4, CADPS2, SAMTOR, XAGE1A, TNFSF13, TMC5, MAPK12,
UBTD1, EIF2B5, DNASE2B, BARD1, ADAMTS3, XPNPEP3, PRR15L, CEMIP2, ABHD11, SHB, RIMKLA, SORD, SLC25A33, CRIP2, ARFGEF3, SYBU, CHSY1, CCDC47, ATP1B3, HSPA13, RMND5A, SAMD4A, LASP1, DDAH1, PDZD8,
B4GALT7, HSD3B1, LMBRD2, MCF2, PTPDC1, TMEM168, CCDC28B, FZD4, COQ8A, CD55, CCDC183, MLF1, MAGED1, ATP6V0D1, NTNG2, PSMF1, TSPAN8, SDHAF1, MANBA, NEDD4L, MTARC1, ST7L, TMED10, SERINC2, HMOX1,
MYDGF, GRINA, LSM14A, GRIN3A, TMPRSS4, EFNA3, MEF2D, RNF14, TRIB2, CRNKL1, SEMA3B, THOP1, OXLD1, ZNF639, KLK2, ASGR1, UPK3A, PGM1, BEX5, RPN1, NOMO3, NHERF2, RAB3B, SHOX2, STXBP5,
LONP1, ANKRD10, BAIAP3, PRR7, AZGP1, ACP3, TMEM106B, FAM47E-STBD1, SLC25A20, CSNK2A2, ZC2HC1C, CTTN, URB1, EIF4EBP3, CRLF3, PIGR, SHROOM1, KRT18, ABCG1, IMPA2, NFE2L3, PPARG, MYO1E, IL10RB, RPS29,
DNAJB2, CHPF, PTPN3, DTX3L, VSTM2L, ZC3HAV1L, GOLM1, SIL1, IGSF21, NUDT3, TEX264, LDAF1, ARL8A, ANXA11, RRAGB, WASF3, RC3H1, EGFR, WIZ, ORMDL3, MXRA8, SNPH, TSPAN6, JUP, GADD45A,
MUSK, CDKN2D, CYFIP1, VWA1, TNFAIP2, LPCAT4, PRMT2IP, DIAPH2, KCNQ2, NXN, TMEM64, GLYATL2, FLOT2, NAGLU, ASS1, YWHAG, TREX1, WDR74, PPP1R2, CCDC88B, NEK6, CYP2C19, POLR1E, CAMK2B, ETS2,
CCPG1, PLA2G4A, DHPS, BOC, AIRIM, P3H4, SERP1, MYD88, ARHGAP45, TAPBP, TCEA2, SIAH2, UBL3, RGS1, WLS, NKX3-1, PFKP, STC2, PPP1R16A, LARP1, SEMA4B, CLDN3, PDXK, CD27, EPDR1,
CDK19, MIPEP, EARS2, EAF1, GPC3, FHOD1, QPCTL, BRME1, PGK1, FTH1, PRKCI, SYT7, PRKCSH, CAPN2, SLC7A8, NOA1, ELL3, SCAMP5, CXCL16, BPNT1, REEP6, EIF4A2, SERPINI1, TNFRSF19, SMCO4,
LRP10, ADRB2, ZNF775, TGFBR3, ATF4, NIBAN1, PLCB1, F2R, GPAA1, ACTN1, RIN2, CFAP298, TARBP1, SGPP2, SOX13, AGR2, IDH3B, PIAS2, ENDOG, LMAN1, CAAP1, RAB5A, SLC33A1, LMLN, TPRN,
POLR2E, HEXB, MKNK2, YES1, ALDH4A1, DCTD, PPM1F, IL6R, UGGT2, FN3K, TXNDC16, MSX2, ROM1, SYT4, SLC19A1, SCARA3, ALDH18A1, ANKIB1, ALDOC, MRPL37, MTSS1, CANX, ST14, PGAM4, CA12,
PACC1, STAM2, LRATD2, TCAP, B3GNT6, GGCT, CPNE5, VDAC1, INSIG1, GRN, GPNMB, FKBP10, CPA6, AIFM1, EXTL2, TMOD2, C18orf32, TSC22D1, TSC22D3, MOAP1, RRBP1, SMAD2, C3orf80, RNF128, MID2,
PLA2G2A, DNAJC3, GPT2, CLDN7, DAG1, RTN4RL1, TFDP2, SLC25A36, BCAS4, LGMN, SLMAP, HSD17B4, ZFP36L1, CPOX, AK4, ST6GALNAC4, PDZK1IP1, GNL1, ABCA12, KCNH2, NT5C3A, FOSL2, NAA20, EIF3L, RRAGA,
ATP6V1H, LRATD1, SCGN, WNT10A, FN1, SLC1A1, P4HA1, TMEM192, TJP1, CCP110, LOC102724560, MTA1, DACH1, ELL2, AGAP1, PPIC, CEBPG, NUDT16, RNASEK, MED30, MZB1, SHROOM3, ARL4C, MAPK11, CREB3L2,
CYB5A, CAMKK2, PHYKPL, EEF2, DLL3, USP22, BSG, ZNF532, RPL3, CCDC6, RGS18, ADAM12, BTG1, FBXO42, GNB2, RACK1, ATP13A3, KREMEN2, UBE2E2, GLYATL3, WFS1, GPT, ACP5, SLPI, NPPC,
TADA3, TMEM161A, BLCAP, MED12, MTFR1L, OGDHL, LIAS, SRPRB, CAMKV, CRISP3, CCNI, PIR, SEMA5A, SEMA3F, SELENON, CLN5, OAT, HBQ1, ERMP1, B4GALT1, TRPM4, PLPP4, TOX3, KXD1, MOGAT1,
RAB24, COQ9, CLTCL1, SYT17, OSBPL5, AMACR, MPZL1, RAB3A, SELENOS, ATP7A, TRIM8, SLC35A2, OSBPL1A, NEBL, PPIB, NDUFAF6, WDR3, RAB6B, PFN2, ARRDC3, REEP5, LAD1, SPIRE1, PMEPA1, REXO2,
NEXMIF, ALDH1A3, METTL8, RASSF7, STOML2, C9orf85, CRYBG1, FNIP2, TMEM50A, ACTG1, RIPK4, HERPUD1, CAPN5, COL3A1, PNMA1, PEX2, CPEB2, TMED4, STX3, SLC25A46, DLX1, IMPACT, KDELR2, HOMER2, SOAT1,
ADAM10, GPRC5C, UBE2H, CYP4F8, TMEM52, SLC38A1, METTL27, IRF6, ALKBH5, MINDY2, SOD3, CNKSR2, NRXN3, ABHD12, SGPP1, BACE2, TMEM178B, CBLL1, DVL2, FXYD3, PNKD, IRAK1, PEX26, PTP4A3, POM121C,
SHH, PPM1L, URGCP, ABITRAM, LRRTM4, DGLUCY, AKR1B10, DBNDD2, SPTSSA, MAGEA6, PPFIA4, ORAI3, TARS1, DNAJB14, SSR4, PRKACB, PAQR3, ECPAS, ADAMTS1, CACNB1, PLP2, SIPA1L3, TRMU, SEC14L2, ZNF581,
DDIT4, KCND3, TUBA4A, SEL1L, NFRKB, HPS3, VSTM2A, GPRC5B, GRID1, RFX6, LGI2, TNFSF12, CKAP4, COL9A3, PLPP2, LIFR, TSPAN15, MAGEA3, CRACR2B, HMGN4, RNF223, SH3BP4, HIGD2A, MSL3B, PLOD1,
RPLP2, SLC39A10, USO1, BEX2, PIM3, FITM2, FOXK1, CIB2, USP48, DHRS3, FKBP1A, LETM1, HSD3B7, PSMG2, NDRG1, HSF1, SFXN4, PLIN4, TMEM87A, P2RX4, IPO5, TESK2, SYS1, FAM135B, NRCAM,
PLEKHF1, PFKFB3, MARCHF11, MFSD1, MANF, ABHD2, TOMM20, ALDH3A2, FZD1, PTPRJ, ANKRD13B, UBFD1, UBE3C, HPS4, KCNK3, ACADVL, SELENOT, KCNQ4, RTL8A, SSR1, MAPT, TTC39C, PLA2G4F, IVD, STIM1,
GSPT1, ABHD14B, EIF2AK1, GATD3, GSTO2, TSR3, TMED2, LOC112694756, FRAT2, ZNF579, ADRA2A, ACLY, CCDC80, LRRC24, PRKDC, RTL8C, TRPV6, TBC1D9B, YWHAZ, SHFL, PDIA3, VGF, GALNT15, TMEM74B, NR3C2,
SMOX, SMIM10L2B, NCKAP1, STX16, ANKRD37, GMDS, ARSG, SH3GLB1, APLN, SLC2A1, AKR1C3, PLPP1, AKR1C2, ADPRS, ACAD8, HPN, TRIM37, GUCD1, TOMM70, NAA10, TTC3, MLEC, HOOK2, ATP5F1D, ARF4,
STAT5A, PHYHIPL, ENPP4, TSPAN33, COL22A1, TMEM97, CD163L1, TFRC, IRF2BP2, RIOX2, GLRX2, PDCD2L, PARVB, PDHA1, ZNF75D, PTDSS1, AHCY, LDHA, MGAT4B, ERGIC1, CCDC160, UBA2, BAIAP2L1, ZNRF2, ZFTRAF1,
CDV3, ZNF503, SSR3, CALU, KIF5C, TRIM27, AFF1, RGS4, CFAP97, SMAP2, NECTIN3, E2F5, TBL1XR1, JUN, ERVK3-1, MYCBP2, CDK14, ASB13, HAGHL, MPV17L, PRPS2, DNAJB9, SEL1L3, GALK2, SLC25A37,
SURF4, FAM174B, FKBP5, PRRT2, PLS1, ABCA2, CRKL, ERN1, KCNC4, SAR1B, RAMP1, THEM6, RXRA, NANOS3, SLC25A1, GLT8D1, HSD17B12, SEC61A1, GLYATL1, TSPO, SSBP4, YKT6, EOLA2, TGDS, ABHD17C,
FBXL20, ZMAT3, OSBPL2, STARD3NL, HSPB1, BIN1, TMEM230, CBR1, KHDRBS3, GRM1, MYH7, SETD7, PARP14

Set: GSE258991 1 V 0 ENZALUTAMIDE HUMAN
Study: GSE258991
